KCNE4
Homo sapiens, Harmonizome dataset LINCS L1000 CMAP CRISPR Knockout Consensus Signatures

potassium channel, voltage gated subfamily E regulatory beta subunit 4. Voltage-gated potassium (Kv) channels represent the most complex class of voltage-gated ion channels from both functional and structural standpoints. Their diverse functions include regulating neurotransmitter release, heart rate, insulin secretion, neuronal excitability, epithelial electrolyte transport, smooth muscle contraction, and cell volume. This gene encodes a member of the potassium channel, voltage-gated, isk-related subfamily. This member is a type I membrane protein, and a beta subunit that assembles with a potassium channel alpha-subunit to modulate the gating kinetics and enhance stability of the multimeric complex. This gene is prominently expressed in the embryo and in adult uterus. [provided by RefSeq, Jul 2008] (NCBI Entrez Gene Database, 23704)

Link: https://ncbi.nlm.nih.gov/gene/23704
Set type: gene perturbation
Association: gene-gene associations by differential expression of gene A following perturbation of gene B
Measurement: gene expression by L1000 assay

Increased expression (250):
S100A8, RCAN1, ADM, NFKBIE, TUBB2A, IKBKE, CXCL5, KRT15, S100A7, COL5A2, AKR1B10, S100A9, ATF3, CXCL8, SERPINB5, COL11A1, ASPN, ACKR3, CRYAB, THBS2, SERPINB9, PROM1, CD200, IKZF1, GOLT1B,
SPRR1B, FABP7, PRR7, TMEM45A, SAT1, SERPINB1, KRT6B, CXCL12, ALDH3A1, ISG20, AREG, FABP4, MEF2C, ASPH, TNFAIP6, SLC39A14, KRT6A, CLDN8, CCNA2, DNAJB4, TRIM16, RHCG, BBOX1, PI3, SPRR2B,
IL1RN, CCL20, KYNU, SLC1A1, AZIN1, CEL, H2AC6, MFGE8, RRAGD, F12, TM4SF1, KLF2, G0S2, GJA1, ELL2, PITX3, CXCL2, ABHD4, PDE4B, DNAJB9, KRT81, LMCD1, BCL2A1, CCN2, CXCL1,
XIC, TMPRSS11E, LRRC15, WEE1, SPRR1A, SPRR3, CRNN, MEF2A, PMAIP1, TNFAIP3, PITX1, SORBS2, BTG3, KRT7, TSPAN7, EIF2S3, HSPH1, ARPP19, SERPINB2, NAMPT, CHI3L2, TSC22D2, DAXX, GCH1, CAST,
PLS3, FBXW7, AKR1C1, KRT23, PTBP3, MAP1LC3B, KLF10, DUSP5, GABPA, CYP26B1, CFLAR, GNG12, SRPX2, APOBEC3B, DHDDS, KRT13, GPRC5A, COTL1, OPN3, GPRC5B, PGD, CTNNAL1, MCM2, POSTN, PDZK1IP1,
GBP2, DDIT3, HIPK3, MICB, CMAHP, VPS4B, STX12, CD27, CA12, KRT16, LXN, GAA, MDFIC, KLHL24, MALL, CNN3, CIAO3, BACH1, GNA13, DUSP2, PRRG1, KRT14, AKR1C2, MMP11, ADGRG6,
PTGER4, CLPX, KCNJ15, CD83, PLAU, COMMD3, TUBB2B, CLCA4, HLA-DRB1, SCGB2A2, SOX10, HIVEP1, RIPOR2, BIRC3, HMOX1, DSG3, PLCG2, JUP, EGR1, ECM1, IL32, RAD23B, B4GALT6, THBS1, TNC,
H1-2, ZNF430, RAB11FIP1, OGA, TMED3, RFC5, SRPX, OCRL, CD59, PERP, JAK2, FAS, CDKN1A, SERPINB3, DDIT4, B4GALT4, MYO1B, RIPK2, GCNT3, DNAJC1, STK38L, ACAA2, CRIP1, PLOD2, ZMYM5,
OPHN1, COBL, CYP27B1, AHNAK2, NTS, NAP1L2, EFEMP1, CYCS, LGALS13, B3GNT2, SERPINE2, DDX10, RBKS, FMO1, ROPN1B, STX7, GLYAT, TMOD3, KLF4, HOXA1, CEACAM6, PLPBP, EFHD1, SCD5, SAMD4A,
TUBB6, AKR1C3, POU2AF1, NOX4, COL10A1, ABI1, OSTF1, MT1X, FMO2, SPTLC1, EHBP1, BHMT, PLIN3, KLF6, EREG, PPP1R15A, ANKRD12, CDC37L1, FOSL2, ARHGAP32, TNF, MS4A1, FMO4, GRB14, GAS1

Decreased expression (248):
ADI1 NEFH RPS4Y1 RNASE1 PPP1R13B HOXB6 ALDH1A2 IGFBP2 JCHAIN QPRT DACH1 ABCC4 TIMP1 ASRGL1 GREB1 LPCAT1 COL1A2 UCP2 MUC16 NUSAP1 RNASET2 MECOM LGALS1 ID1 ENG
FOLR1 FBP1 DHRS2 EXT1 WT1 CD320 CERK TNS1 PGC MSLN BEX3 KANK2 GALNT6 MSMB BCAT2 TBL1X KLK11 LRIG1 CEBPA TNFRSF25 PCP4 TRIP13 TCF21 SLC34A2 MAOA
LGALS3 FASN LGR5 COL4A5 HOXB2 MEIS1 CPM KCNK3 SLIT2 IL1R1 NPY ACP5 PENK NFATC3 TARP CDC42EP4 PRKCA CADM1 MAGEA3 CAMK1 RPS6KA2 HLA-DQA1 PLD3 PLCB1 SOX17
HDAC1 RB1 OTULINL NR2F1 WFDC2 GPNMB ESRP2 ESR1 OSR2 FOXF1 XK SERINC5 CCDC92 TBX2 TBC1D9B SKP2 SCNN1A NKX3-1 TRIM8 ENC1 NAA15 SLC27A3 EMILIN1 NOTCH2 MAPKAPK5
DESI1 SPON2 HPCAL1 TPSAB1 STXBP6 VPS72 LYPLA1 EFNB2 EDNRA ARAP3 CACNA2D2 CHKB SUV39H1 FZD2 POLR3K AKR7A2 NDP CLDN3 RERE PBK GAS6 MGLL GATA2 TSPAN8 LAMC1
CASP10 LYPD1 S100A6 ACP3 CCNB1 KLK3 CA2 TREM2 INTS3 PIAS3 LAMP5 TENT4A MFHAS1 UBE2S CUL4A MDK HMG20B LY6E ESYT1 FHOD1 ICMT DHCR24 RHOBTB3 TFAP2A WNT5A
KDM5D KLK2 RAMP1 MAD1L1 RNF43 TMEM176B GMPR FBLN5 ENPP2 NT5DC2 CENPF CD9 USP7 NDNF NACC2 IRAK1 CDC20 DTYMK GSTT2 MLF2 KLF5 C4BPA FKBP9 MMP2 RNASE6
LRRN3 SLITRK5 NSD2 DNM1L EMX2 PRR15L C1QB PLXNA1 MOAP1 TRIB3 TGFB1 SEC14L1 KIF1A NR2F2 DROSHA LTBP1 PON2 PAFAH1B1 PRDX2 ODC1 PPA2 GRB7 MS4A4A FOXM1 HOXB5
IL13RA2 KRT18 FLNC MAZ TCEAL9 ANO1 FIS1 CARM1 CLGN PAEP LAPTM4B PDE4A PLPP3 AGR2 PI4KA PTN SCG5 TRIM28 C1QA SMTN VASP NIBAN1 PSRC1 SH3BP4 CPA3
ITPK1 PLTP IFI44 GNB2 BAD ARPC1B HMGB3 C7 HOXA11 TLN1 SLC6A8 DKK3 PPP1R9A SMARCA4 HERC2 RBM47 MOXD1 MLPH SLBP TSEN34 BLTP2 CHD4 GPER1
